# CPC001 HA1E 24H-w-9 hydrochloride-10.0

Organism: Homo sapiens
Source: Enrichr library LINCS L1000 Chem Pert
Set type: genes differentially expressed after treatment with a drug or compound
Resource: https://clue.io/

Up-regulated or higher (52):
ARL4C, ATP2A3, ARHGAP22, STAMBP, BOP1, ALG12, GABRA6, APRT, ENDOU, MTMR7, CCL5, ARL6IP1, KLF3-AS1, LRPAP1, ALDH3B1, EHD1, GFPT1, RNMT, ATXN2L, BUB1B, IGHA1, ECD, BTBD7, HEMK1, POLR1C,
FOXC2, ARHGAP19, CELA2B, DLGAP2, MAP2K2, DDX28, CMPK1, CD44, ATP8A2, CLDN7, ASAP3, ATF4, FMO2, ACOX1, BCL2, ZNF821, FNDC4, TMEM50A, DENND6B, OLFML2B, RBM6, DNPEP, ASMTL-AS1, AQP1, NCR3,
CAPG, CPNE3

Down-regulated or lower (54):
- AASS (aminoadipate-semialdehyde synthase)
- ADRB3 (adrenoceptor beta 3)
- AKAP9 (A-kinase anchoring protein 9)
- ALOX5AP (arachidonate 5-lipoxygenase activating protein)
- ARHGAP26 (Rho GTPase activating protein 26)
- ARPP19 (cAMP regulated phosphoprotein 19)
- ATG3 (autophagy related 3)
- BBLN (bublin coiled coil protein)
- BCAR3 (BCAR3 adaptor protein, NSP family member)
- BMP3 (bone morphogenetic protein 3)
- C14orf93 (chromosome 14 open reading frame 93)
- CALU (calumenin)
- CCL18 (C-C motif chemokine ligand 18)
- CCR2 (C-C motif chemokine receptor 2)
- CD33 (CD33 molecule)
- CDC14B (cell division cycle 14B)
- CDX1 (caudal type homeobox 1)
- CINP (cyclin dependent kinase 2 interacting protein)
- CLIP1 (CAP-Gly domain containing linker protein 1)
- CLTA (clathrin light chain A)
- CNOT4 (CCR4-NOT transcription complex subunit 4)
- CNTFR (ciliary neurotrophic factor receptor)
- COCH (cochlin)
- COL4A3 (collagen type IV alpha 3 chain)
- CPD (carboxypeptidase D)
- CUL3 (cullin 3)
- DRD1 (dopamine receptor D1)
- DYNLT3 (dynein light chain Tctex-type 3)
- EIF3M (eukaryotic translation initiation factor 3 subunit M)
- ELAVL4 (ELAV like RNA binding protein 4)
- EPS8 (EGFR pathway substrate 8, signaling adaptor)
- EPS8L2 (EPS8 signaling adaptor L2)
- ID3 (inhibitor of DNA binding 3)
- IFT122 (intraflagellar transport 122)
- KAT8 (lysine acetyltransferase 8)
- LMO4 (LIM domain only 4)
- NOX1 (NADPH oxidase 1)
- NPAS2 (neuronal PAS domain protein 2)
- NPHP4 (nephrocystin 4)
- NR0B2 (nuclear receptor subfamily 0 group B member 2)
- NRF1 (nuclear respiratory factor 1)
- PLCE1 (phospholipase C epsilon 1)
- PLEKHH3 (pleckstrin homology, MyTH4 and FERM domain containing H3)
- POU3F2 (POU class 3 homeobox 2)
- RECK (reversion inducing cysteine rich protein with kazal motifs)
- RPAIN (RPA interacting protein)
- STUM (stum, mechanosensory transduction mediator homolog)
- TANK (TRAF family member associated NFKB activator)
- TARBP1 (tRNA guanosine 2 -O-methyltransferase TARBP1)
- TDRD3 (tudor domain containing 3)
- TOX (thymocyte selection associated high mobility group box)
- WASHC3 (WASH complex subunit 3)
- XRCC6 (X-ray repair cross complementing 6)
- ZNF783 (zinc finger protein 783)
